4EGI-1_Hs 766T
Homo sapiens, Harmonizome dataset Tahoe Therapeutics Tahoe 100M Perturbation Atlas

4EGI-1 perturbation in Hs 766T cell line (Tahoe Therapeutics)

Set type: drug perturbation
Association: gene-drug perturbation associations by differential expression of gene following drug perturbation
Measurement: gene expression by RNA-seq

Increased expression (100):
RAI14, MYOF, PDLIM5, LMO7, MACF1, ST3GAL6, CEMIP, RICTOR, HIVEP2, NRIP1, NAV2, MBNL1, SMAD3, PDE4D, DOCK4, SOD2, OSBPL6, MTSS1, CNTNAP3, AOPEP, PRSS23, NFAT5, IMMP2L, HMGA2, KDM7A,
BCAR3, OSMR, AHNAK, PLEC, PTK2, LIFR, LAMC2, BMAL2, SLC5A3, PLS3, ITGA2, BARX2, PALM2AKAP2, PELI2, THSD4, CLIC4, EXT1, CDKN2A, SVIL, ARHGAP21, AHNAK2, DOK5, ABTB2, ANTXR2, RNF217,
UTRN, ELF2, EFCAB13, BRIP1, CUL4B, TMEM65, RERE, OGT, CDHR3, BACE2, KAT6A, FOXP1, MED13L, DUSP4, LYST, AKAP13, VCL, ZC3H12C, DHX34, ADAM19, ARHGEF28, KLF5, PEAK1, SETBP1, ANKH,
ANO6, IL6ST, FRMD6, ASPH, SSBP2, TBC1D8, EFNA5, HIVEP1, JAG1, EEF2, ADAMTS17, MTAP, HUWE1, RALGAPB, FMNL2, IRAK2, EPS8, CAPRIN2, PCCA, APP, FAM3C, PRELID2, KIAA1217, CAMK1D, NOTCH2

Decreased expression (100):
- TIMP3 (TIMP metallopeptidase inhibitor 3)
- FLNB (filamin B)
- GAPDH (glyceraldehyde-3-phosphate dehydrogenase)
- PTMA (prothymosin alpha)
- NDRG1 (N-myc downstream regulated 1)
- B2M (beta-2-microglobulin)
- TMSB10 (thymosin beta 10)
- MT2A (metallothionein 2A)
- POTEF (POTE ankyrin domain family member F)
- IL1RAPL1 (interleukin 1 receptor accessory protein like 1)
- TPT1 (tumor protein, translationally-controlled 1)
- RPS21 (ribosomal protein S21)
- S100A10 (S100 calcium binding protein A10)
- HLA-B (major histocompatibility complex, class I, B)
- HSP90B1 (heat shock protein 90 beta family member 1)
- RPS6 (ribosomal protein S6)
- RPS8 (ribosomal protein S8)
- RPLP2 (ribosomal protein lateral stalk subunit P2)
- LDHA (lactate dehydrogenase A)
- PGK1 (phosphoglycerate kinase 1)
- LMNA (lamin A/C)
- RPS13 (ribosomal protein S13)
- SULF1 (sulfatase 1)
- YWHAB (tyrosine 3-monooxygenase/tryptophan 5-monooxygenase activation protein beta)
- RPL11 (ribosomal protein L11)
- ITGA6 (integrin subunit alpha 6)
- IFITM3 (interferon induced transmembrane protein 3)
- RPLP1 (ribosomal protein lateral stalk subunit P1)
- GNAS (GNAS complex locus)
- ENO1 (enolase 1)
- HSPA5 (heat shock protein family A (Hsp70) member 5)
- RPL35A (ribosomal protein L35a)
- CLU (clusterin)
- EMP1 (epithelial membrane protein 1)
- FTL (ferritin light chain)
- ATP1B1 (ATPase Na+/K+ transporting subunit beta 1)
- RPS25 (ribosomal protein S25)
- RPS19 (ribosomal protein S19)
- S100A9 (S100 calcium binding protein A9)
- RPL37A (ribosomal protein L37a)
- ANXA2 (annexin A2)
- IFITM1 (interferon induced transmembrane protein 1)
- IGF2 (insulin like growth factor 2)
- RPS24 (ribosomal protein S24)
- SH3BGRL3 (SH3 domain binding glutamate rich protein like 3)
- PKM (pyruvate kinase M1/2)
- RPL8 (ribosomal protein L8)
- LRRFIP1 (LRR binding FLII interacting protein 1)
- RPL31 (ribosomal protein L31)
- S100A11 (S100 calcium binding protein A11)
- IFI6 (interferon alpha inducible protein 6)
- DPYD (dihydropyrimidine dehydrogenase)
- PPDPF (pancreatic progenitor cell differentiation and proliferation factor)
- HSPG2 (heparan sulfate proteoglycan 2)
- RPS3 (ribosomal protein S3)
- EZR (ezrin)
- ZMYND8 (zinc finger MYND-type containing 8)
- LOC112694756 (uncharaterized LOC112694756)
- SCD (stearoyl-CoA desaturase)
- TMSB4X (thymosin beta 4 X-linked)
- EIF2S2 (eukaryotic translation initiation factor 2 subunit beta)
- S100A6 (S100 calcium binding protein A6)
- HM13 (histocompatibility minor 13)
- RPL34 (ribosomal protein L34)
- CALU (calumenin)
- RPL37 (ribosomal protein L37)
- ALCAM (activated leukocyte cell adhesion molecule)
- CAP1 (cyclase associated actin cytoskeleton regulatory protein 1)
- CAV1 (caveolin 1)
- RPL23 (ribosomal protein L23)
- MARCKS (myristoylated alanine rich protein kinase C substrate)
- S100A2 (S100 calcium binding protein A2)
- RPS27A (ribosomal protein S27a)
- RPS12 (ribosomal protein S12)
- IFI27 (interferon alpha inducible protein 27)
- SQLE (squalene epoxidase)
- NUCKS1 (nuclear casein kinase and cyclin dependent kinase substrate 1)
- PSMA7 (proteasome 20S subunit alpha 7)
- ARPC5 (actin related protein 2/3 complex subunit 5)
- RPS23 (ribosomal protein S23)
- RPS14 (ribosomal protein S14)
- RPL12 (ribosomal protein L12)
- RPS27 (ribosomal protein S27)
- MKI67 (marker of proliferation Ki-67)
- VDAC1 (voltage dependent anion channel 1)
- RPS29 (ribosomal protein S29)
- PHLDB2 (pleckstrin homology like domain family B member 2)
- P4HB (prolyl 4-hydroxylase subunit beta)
- GOLGA4 (golgin A4)
- RPL19 (ribosomal protein L19)
- RPL36 (ribosomal protein L36)
- WASF2 (WASP family member 2)
- RPL36A (ribosomal protein L36a)
- IGFBP4 (insulin like growth factor binding protein 4)
- MDK (midkine)
- HLA-A (major histocompatibility complex, class I, A)
- TAGLN2 (transgelin 2)
- RPL26 (ribosomal protein L26)
- COX4I1 (cytochrome c oxidase subunit 4I1)
- PTP4A2 (protein tyrosine phosphatase 4A2)
